# cisplatin homo sapiens gpl201 gds3101 chdir

Organism: Homo sapiens
Source: Enrichr library Drug Perturbations from GEO 2014
Set type: genes differentially expressed after treatment with a drug or compound
Resource: http://www.ncbi.nlm.nih.gov/geo/

Up-regulated or higher (87):
- AKR1B1 (aldo-keto reductase family 1 member B)
- ALDH3A1 (aldehyde dehydrogenase 3 family member A1)
- ATP5MC3 (ATP synthase membrane subunit c locus 3)
- BTG2 (BTG anti-proliferation factor 2)
- CCNG1 (cyclin G1)
- CES2 (carboxylesterase 2)
- CFL1 (cofilin 1)
- COX4I1 (cytochrome c oxidase subunit 4I1)
- COX7A2 (cytochrome c oxidase subunit 7A2)
- DDB2 (damage specific DNA binding protein 2)
- DKK1 (dickkopf Wnt signaling pathway inhibitor 1)
- DUSP14 (dual specificity phosphatase 14)
- EEF1B2 (eukaryotic translation elongation factor 1 beta 2)
- EI24 (EI24 autophagy associated transmembrane protein)
- ERH (ERH mRNA splicing and mitosis factor)
- FAS (Fas cell surface death receptor)
- FAU (FAU ubiquitin like and ribosomal protein S30 fusion)
- FDXR (ferredoxin reductase)
- FTH1 (ferritin heavy chain 1)
- GIPR (gastric inhibitory polypeptide receptor)
- GNG10 (G protein subunit gamma 10)
- H3P6 (H3 histone pseudogene 6)
- HNRNPH1 (heterogeneous nuclear ribonucleoprotein H1)
- MDH2 (malate dehydrogenase 2)
- MRPL33 (mitochondrial ribosomal protein L33)
- MRPL49 (mitochondrial ribosomal protein L49)
- MT2A (metallothionein 2A)
- NDUFB1 (NADH:ubiquinone oxidoreductase subunit B1)
- NME1 (NME/NM23 nucleoside diphosphate kinase 1)
- NME1-NME2 (NME1-NME2 readthrough)
- NRG1 (neuregulin 1)
- NUTF2 (nuclear transport factor 2)
- PARK7 (Parkinsonism associated deglycase)
- PCNA (proliferating cell nuclear antigen)
- PLAU (plasminogen activator, urokinase)
- PPM1D (protein phosphatase, Mg2+/Mn2+ dependent 1D)
- PPP2CB (protein phosphatase 2 catalytic subunit beta)
- PRDX1 (peroxiredoxin 1)
- RAB1A (RAB1A, member RAS oncogene family)
- RPL10 (ribosomal protein L10)
- RPL11 (ribosomal protein L11)
- RPL13A (ribosomal protein L13a)
- RPL19 (ribosomal protein L19)
- RPL22 (ribosomal protein L22)
- RPL27 (ribosomal protein L27)
- RPL27A (ribosomal protein L27a)
- RPL30 (ribosomal protein L30)
- RPL32 (ribosomal protein L32)
- RPL35 (ribosomal protein L35)
- RPL39 (ribosomal protein L39)
- RPL9 (ribosomal protein L9)
- RPLP2 (ribosomal protein lateral stalk subunit P2)
- RPS10 (ribosomal protein S10)
- RPS12 (ribosomal protein S12)
- RPS13 (ribosomal protein S13)
- RPS16 (ribosomal protein S16)
- RPS18 (ribosomal protein S18)
- RPS19 (ribosomal protein S19)
- RPS27 (ribosomal protein S27)
- RPS28 (ribosomal protein S28)
- RPS3A (ribosomal protein S3A)
- RPS8 (ribosomal protein S8)
- RRM1 (ribonucleotide reductase catalytic subunit M1)
- RRM2 (ribonucleotide reductase regulatory subunit M2)
- S100A4 (S100 calcium binding protein A4)
- S100A6 (S100 calcium binding protein A6)
- SAT1 (spermidine/spermine N1-acetyltransferase 1)
- SERPINE2 (serpin family E member 2)
- SFN (stratifin)
- SHC1 (SHC adaptor protein 1)
- SNRPC (small nuclear ribonucleoprotein polypeptide C)
- SRP14 (signal recognition particle 14)
- SRRT (serrate, RNA effector molecule)
- TAX1BP3 (Tax1 binding protein 3)
- TIGAR (TP53 induced glycolysis regulatory phosphatase)
- TMED2 (transmembrane p24 trafficking protein 2)
- TNFRSF10B (TNF receptor superfamily member 10b)
- TP53I3 (tumor protein p53 inducible protein 3)
- TPT1 (tumor protein, translationally-controlled 1)
- TRAF4 (TNF receptor associated factor 4)
- TUBA1A (tubulin alpha 1a)
- TXN (thioredoxin)
- TYMS (thymidylate synthetase)
- UQCRQ (ubiquinol-cytochrome c reductase complex III subunit VII)
- XPC (XPC complex subunit, DNA damage recognition and repair factor)
- YBX3 (Y-box binding protein 3)
- ZWINT (ZW10 interacting kinetochore protein)

Down-regulated or lower (50):
- ACTB (actin beta)
- ACTG1 (actin gamma 1)
- ALCAM (activated leukocyte cell adhesion molecule)
- ANXA2 (annexin A2)
- AREG (amphiregulin)
- ASPH (aspartate beta-hydroxylase)
- CBX3 (chromobox 3)
- CCNB2 (cyclin B2)
- CDC20 (cell division cycle 20)
- CDC25B (cell division cycle 25B)
- CDKN3 (cyclin dependent kinase inhibitor 3)
- CKS2 (CDC28 protein kinase regulatory subunit 2)
- DDX17 (DEAD-box helicase 17)
- EIF5A (eukaryotic translation initiation factor 5A)
- ENO1 (enolase 1)
- GAPDH (glyceraldehyde-3-phosphate dehydrogenase)
- HDGF (heparin binding growth factor)
- HMGA2 (high mobility group AT-hook 2)
- HSP90AB1 (heat shock protein 90 alpha family class B member 1)
- HSPA8 (heat shock protein family A (Hsp70) member 8)
- IRAK1 (interleukin 1 receptor associated kinase 1)
- JPT1 (Jupiter microtubule associated homolog 1)
- KIF20A (kinesin family member 20A)
- KIF5B (kinesin family member 5B)
- KPNA2 (karyopherin subunit alpha 2)
- KRT81 (keratin 81)
- LGALS1 (galectin 1)
- MID1 (midline 1)
- MYC (MYC proto-oncogene, bHLH transcription factor)
- ODC1 (ornithine decarboxylase 1)
- PCBP2 (poly(rC) binding protein 2)
- PFN1 (profilin 1)
- PRC1 (protein regulator of cytokinesis 1)
- PRKCA (protein kinase C alpha)
- RACGAP1 (Rac GTPase activating protein 1)
- RPS3 (ribosomal protein S3)
- SCD (stearoyl-CoA desaturase)
- SEPTIN9 (septin 9)
- SFPQ (splicing factor proline and glutamine rich)
- SLC7A11 (solute carrier family 7 member 11)
- SLC7A5 (solute carrier family 7 member 5)
- SRSF2 (serine and arginine rich splicing factor 2)
- TGFBI (transforming growth factor beta induced)
- TOP2A (DNA topoisomerase II alpha)
- TPX2 (TPX2 microtubule nucleation factor)
- TRIM16 (tripartite motif containing 16)
- TUBB4B (tubulin beta 4B class IVb)
- UBE2C (ubiquitin conjugating enzyme E2 C)
- UBE2S (ubiquitin conjugating enzyme E2 S)
- YWHAZ (tyrosine 3-monooxygenase/tryptophan 5-monooxygenase activation protein zeta)

Study: GDS3101
